Organism: Homo sapiens
Source: Harmonizome dataset PerturbAtlas Signatures of Differentially Expressed Genes for Gene Perturbations
Set type: gene perturbation
Association: gene-gene perturbation associations by differential expression of gene A following perturbation of gene B
Measurement: gene expression by RNA-seq

Increased expression (100):
- RHOD (ras homolog family member D)
- VARS1 (valyl-tRNA synthetase 1)
- TGFBRAP1 (transforming growth factor beta receptor associated protein 1)
- TACC3 (transforming acidic coiled-coil containing protein 3)
- PLEKHB2 (pleckstrin homology domain containing B2)
- CACNA1H (calcium voltage-gated channel subunit alpha1 H)
- DDR2 (discoidin domain receptor tyrosine kinase 2)
- NCOR2 (nuclear receptor corepressor 2)
- LRRC59 (leucine rich repeat containing 59)
- LASP1 (LIM and SH3 protein 1)
- RNPS1 (RNA binding protein with serine rich domain 1)
- SLC3A2 (solute carrier family 3 member 2)
- G6PD (glucose-6-phosphate dehydrogenase)
- PKN1 (protein kinase N1)
- DCTPP1 (dCTP pyrophosphatase 1)
- DHRS2 (dehydrogenase/reductase 2)
- FTSJ3 (FtsJ RNA 2'-O-methyltransferase 3)
- PSMF1 (proteasome inhibitor subunit 1)
- CACYBP (calcyclin binding protein)
- MRPL28 (mitochondrial ribosomal protein L28)
- BMP7 (bone morphogenetic protein 7)
- REPIN1 (replication initiator 1)
- STC2 (stanniocalcin 2)
- CRIP2 (cysteine rich protein 2)
- USF2 (upstream transcription factor 2, c-fos interacting)
- DYNC1H1 (dynein cytoplasmic 1 heavy chain 1)
- SNRPB (small nuclear ribonucleoprotein polypeptides B and B1)
- TELO2 (telomere maintenance 2)
- POLR2A (RNA polymerase II subunit A)
- GSE1 (Gse1 coiled-coil protein)
- GREB1 (growth regulating estrogen receptor binding 1)
- TUBB2A (tubulin beta 2A class IIa)
- CS (citrate synthase)
- HSP90AA1 (heat shock protein 90 alpha family class A member 1)
- SEPHS2 (selenophosphate synthetase 2)
- SF3B4 (splicing factor 3b subunit 4)
- TUFM (Tu translation elongation factor, mitochondrial)
- SLC2A4RG (SLC2A4 regulator)
- HTT (huntingtin)
- PDLIM7 (PDZ and LIM domain 7)
- KPNB1 (karyopherin subunit beta 1)
- PKP3 (plakophilin 3)
- GFRA1 (GDNF family receptor alpha 1)
- ATXN2L (ataxin 2 like)
- ADISSP (adipose secreted signaling protein)
- H1-0 (H1.0 linker histone)
- ACTG1 (actin gamma 1)
- IDH2 (isocitrate dehydrogenase (NADP(+)) 2)
- LDOC1 (LDOC1 regulator of NFKB signaling)
- EIF4H (eukaryotic translation initiation factor 4H)
- ABAT (4-aminobutyrate aminotransferase)
- MAP4 (microtubule associated protein 4)
- TBX2 (T-box transcription factor 2)
- MAPKAPK2 (MAPK activated protein kinase 2)
- FAM168B (family with sequence similarity 168 member B)
- ANP32A (acidic nuclear phosphoprotein 32 family member A)
- GTF3C1 (general transcription factor IIIC subunit 1)
- METRN (meteorin, glial cell differentiation regulator)
- RHOT2 (ras homolog family member T2)
- GATAD2A (GATA zinc finger domain containing 2A)
- FLNA (filamin A)
- SLC4A2 (solute carrier family 4 member 2)
- ANKRD52 (ankyrin repeat domain 52)
- RRP1 (ribosomal RNA processing 1)
- NACC1 (nucleus accumbens associated 1)
- FTL (ferritin light chain)
- NOTCH3 (notch receptor 3)
- PLOD3 (procollagen-lysine,2-oxoglutarate 5-dioxygenase 3)
- EEF1A2 (eukaryotic translation elongation factor 1 alpha 2)
- PLCD3 (phospholipase C delta 3)
- CTSB (cathepsin B)
- CTSD (cathepsin D)
- NUDC (nuclear distribution C, dynein complex regulator)
- YWHAG (tyrosine 3-monooxygenase/tryptophan 5-monooxygenase activation protein gamma)
- PSMD4 (proteasome 26S subunit ubiquitin receptor, non-ATPase 4)
- PREX1 (phosphatidylinositol-3,4,5-trisphosphate dependent Rac exchange factor 1)
- STARD10 (StAR related lipid transfer domain containing 10)
- NOP56 (NOP56 ribonucleoprotein)
- ITPK1 (inositol-tetrakisphosphate 1-kinase)
- BCAS3 (BCAS3 microtubule associated cell migration factor)
- MAVS (mitochondrial antiviral signaling protein)
- PSMA7 (proteasome 20S subunit alpha 7)
- CDC25B (cell division cycle 25B)
- HNRNPH1 (heterogeneous nuclear ribonucleoprotein H1)
- XPO6 (exportin 6)
- DBNDD1 (dysbindin domain containing 1)
- NRBP1 (nuclear receptor binding protein 1)
- SLC7A5 (solute carrier family 7 member 5)
- NOC2L (NOC2 like nucleolar associated transcriptional repressor)
- CUX1 (cut like homeobox 1)
- SULF2 (sulfatase 2)
- KRT8 (keratin 8)
- TRIP6 (thyroid hormone receptor interactor 6)
- LMNB2 (lamin B2)
- NHERF1 (NHERF family PDZ scaffold protein 1)
- KRT19 (keratin 19)
- KRT18 (keratin 18)
- HSPB1 (heat shock protein family B (small) member 1)
- BAG3 (BAG cochaperone 3)
- NOLC1 (nucleolar and coiled-body phosphoprotein 1)

Decreased expression (100):
MPG, CNTNAP2, SYBU, TMEM26, SPOCK2, UPK3A, PLEKHG4, ERVMER34-1, SOX21, LIPC, FOXD2, KRT20, AMTN, CCDC68, ATOH8, ENTREP2, MCOLN3, MCOLN2, TCIM, TNS4, TCAF2, VAMP5, EML6, XKR9, LRFN2,
SLC16A5, TRIM31, TFF2, SLC1A1, DUSP6, HOXC11, ZG16, SPRY2, SPRY1, GPX2, ST6GALNAC2, TSPAN5, RUBCNL, TNIK, TLE6, TLE4, C3orf80, SLPI, CXCL17, CGNL1, ARHGEF38, APOLD1, IL1R2, FRY, PDE4D,
ART4, CHSY3, MAPK4, SERPINA5, DAB2, TMEM139, C2CD4A, EMP1, CREG2, ERO1B, SLC52A3, PPP1R14C, RNF128, CXADR, UPK1B, RADX, SDR42E1, TM4SF18, CDC42EP5, RAPGEF5, RAPGEF3, LGALS13, ADGRD1, EPHA7, ENOX1,
DAPK1, GNB4, SSPN, AXIN2, ZNF488, GPR78, LHX6, COL2A1, NR4A3, TENM4, BRME1, HUNK, AGR3, RORC, HDAC9, PLA2R1, EPB41L4A, GNA14, RINL, ACOXL, GAL3ST1, RUNX1T1, SIGMAR1, HS3ST6, HBEGF

Gene list: Perturb_2486_Mut_ESR1_SRP254635
Mut perturbation targeting ESR1 in breast cancer cell MCF7-Luc cell line (Study accession: SRP254635) (PerturbAtlas)
